Organism: Homo sapiens
Source: Harmonizome dataset LINCS L1000 CMAP Chemical Perturbation Consensus Signatures
Set type: small molecule perturbation
Association: gene-small molecule associations by differential expression of gene following small molecule perturbation
Measurement: gene expression by L1000 assay

Increased expression (274):
ALDH9A1, RPS15, RPS24, DENND2D, RPL30, DBT, MSRA, ODAD2, MYO9A, SLC13A3, TTTY15, SATB1, VAV3, SLC30A3, STIMATE, STARD8, CADPS2, PLEK, RPL39, RPLP1, USP33, PLS1, INHBC, ALDH7A1, UMOD,
CLINT1, GSPT2, RPL17, LARS1, SRSF11, RPL7A, RPS14, RNASE3, FLCN, IL17RA, PAPOLA, CLDN1, ZKSCAN3, ARHGEF6, RPS27, CHST4, CFL1, PADI2, POU5F1B, RPL9, BTN2A2, CEACAM21, CYP4B1, PRDM14, CYP21A2,
ARHGAP33, PTK2B, CPT2, RPL27, TBXA2R, USP29, PHKB, CYP17A1, ACAD10, NTNG1, SYNE2, EIF1AY, CNOT4, USO1, RPL23A, WAS, INPP5B, SCAMP5, DENND3, PRAMEF10, CXADR, CHI3L1, EHHADH, TEX2, RHOT1,
CRYAA, RPS18, SLC12A3, CCNA2, IGSF9B, RPS15A, GPBP1L1, SERPINB7, FERMT1, NDUFA1, TNFRSF13B, RPLP0, SUMO1, AQP2, FCHO1, USP1, DDO, DPEP1, CPM, SAMD14, FBXO34, DCP2, INTS8, CLIC2, KHK,
ARVCF, LRRC37A3, NPHS2, DDX3Y, ATP10B, TSPAN12, PTPRO, CETP, POU5F1P3, RNF122, TPT1, NPEPL1, INE1, ASIC3, UTY, COPA, TBC1D8B, UNC13B, CEBPD, LRRC36, MTARC2, RNASE2, RPS13, SLC22A13, SYN3,
SLC22A8, PIAS1, SLC25A40, FBXO9, RGN, PRRG4, USP10, MLLT3, G6PC1, GRAMD1C, MAGT1, CLPX, CSDE1, CYP27B1, CDC23, SLC12A2, DDX5, BTN3A1, RPS23, TAS2R1, HAO2, TRIM24, ANKRD46, FBXW11, COX6C,
SLC17A1, RPS4X, PLD1, DDAH1, PAIP2B, DLG3, RNF11, PROZ, CCDC71, FASLG, PBLD, RPL37A, POLR2B, RAF1, DICER1, AKTIP, RPL32, ENPP2, DNM3, GGH, REEP5, ATP6V1E1, NGLY1, MAN1A2, ADAMTS7,
FOLR3, AK4, GPC4, LRRC8B, SLC15A2, MCUB, GABARAPL2, VSNL1, FAM163A, STK38, KIF20A, RPL31, HDAC9, ZZZ3, KDM4C, KRT32, FAM20B, RPS29, PGLYRP1, CRYGB, STOM, SLC5A12, ITGA9, BUB1B, NASP,
SACM1L, PTH1R, CTF1, WHR1, HK3, HDHD5, PPIA, SH3YL1, WDR26, KDM5D, SCML2, RAD54B, UPK3B, PGRMC1, SERPINB10, ARSF, KCNK10, USP32P2, DEPP1, AASS, GIPC2, IRAG2, AKR1A1, BMP1, ELANE,
ORC1, ZNF204P, CRYM, ENGASE, LTN1, RAB11FIP2, RNF130, TPMT, XPNPEP2, EFCAB14, NOX1, PLCL2, PRKAR2B, C1orf115, RAD21, COG4, SLC12A1, WHRN, TPCN1, IKZF2, KHDRBS3, ANGEL1, NLGN4X, L2HGDH, CTSG,
SSX2IP, TCN2, NOL11, DCPH1, LGMN, TMCC2, BCO1, TNS3, UNG, ACE2, CALCOCO1, C2CD2L, TMEM59, RPS19, INSIG2, TRMT2B, COPS3, KPNA2, PINLYP, MCCC1, RRH, PRDX1, RNF10, WASF1

Decreased expression (275):
SERTAD3, HDAC4, CCDC92, USP20, TMEM127, SLC16A6, LEF1, TBX2, AKR1C2, EFNB3, MLANA, ABHD2, AKR1C1, NPM3, DNASE1L1, SYNPO2L, COPS8, LCN1, LMX1B, STK24, OR1A1, UTS2, HTRA2, IFT140, MB,
ELOVL2, SHMT2, ID1, ENDOG, ASAP2, ATP2A1, UGP2, LFNG, DLX6, PRSS1, KLHL41, INO80B, CUEDC2, FRZB, OR1A2, WNT3, AP4M1, PLA2G10, GPR35, MAD1L1, FBXO40, TRPV2, IRX4, ABCA11P, SERPINB5,
GPR68, PEX5, NFKBIE, PCDHGB4, KCNJ12, RAG2, NOTCH3, IL4, NUDT18, STK16, NSMF, CAVIN3, RFXANK, SHOX2, MLST8, MUC5B, TNNI1, TRPC3, DEXI, BMERB1, CD226, FKBP10, SIX1, PPP4R3B, EFHC1,
KAZALD1, TBL1XR1, ATXN2L, CSTPP1, CHST2, MXD4, MGMT, GNGT1, PDGFA, AMDHD2, SLPI, SLC41A3, CACNA1G, CPS1, SFN, ZDHHC24, ATP9B, DNAJC17, NNMT, ZNF593, PAX5, AFF3, PHLDA1, PPP4C, PYGM,
MAFB, MSMB, KAT8, TRDN, VWF, NKX3-1, MYH2, IL17A, STATH, ANPEP, FZD2, IQCE, IL3, SPHK1, FZD10, ATP1A2, TICAM1, HOXC13, BARX2, KRT16, PFKM, NUBP1, PDS5B, KRT84, PLEKHA6,
H2AC13, TBX1, ASB13, MAPK4, NAALADL1, EMP1, MYL11, BRD3OS, TMC7, WNT11, SLC25A15, BAG1, TTLL1, ZNF324B, CCR6, TBC1D16, YIF1A, IFT54, EDNRA, LGI1, SMAD7, HPN, KHNYN, ID3, SPOUT1,
SH3TC1, BRD3, IL5RA, THOC6, SDC4, CCDC59, ATP1B4, TCHH, CCR7, CD40LG, DUX4L8, AKR1C3, WDR70, SMUG1, ADAM3A, PPP6R2, TNP1, OSBPL7, CFAP410, FSTL4, COL6A2, ZNF232, PRDM8, PPP1R37, ZNF132,
MSX1, PIGO, GATB, SNAI2, ATIC, ACVR1, SP140, PRKG2, GJA5, RNF126P1, PRR4, UBIAD1, PRMT1, POU3F3, JMJD4, EYA4, UBXN1, TNNT3, DUSP4, ARHGEF5, RGR, LRRC20, PIERCE1, IRGQ, STK25,
TLR6, NRAP, BATF, PARN, RNFT2, DKK1, TGFBI, PGLS, TSSC4, SCNN1D, SLC20A1, PPIB, ITPK1, TSKU, SRPK2, TEX261, C2CD2, FBXL15, PTGES, NCOA2, PARVB, PCDHB6, TPM3, GTF2IRD1, CSRP3,
CACNA1S, PRDM16, DPM2, PRDM9, FCER1A, F5, CDA, PPEF1, SERTAD2, PITPNA, ATP13A1, ZIC1, MYOT, H3C1, GEMIN7, ELMO3, ANKLE2, NAMPT, AKT1, HTT, FSCN2, TMEM121, PNPO, RELB, DCTPP1,
DLX4, NAA10, CD151, FGF17, HEY2, S100A4, MARK2, MYOZ3, MYH7, GPR39, ASMTL-AS1, LYPD3, THBS3, NFATC1, RAB8A, TRAF4, MYF6, IL9, KALRN, SOX18, GALT, LHX1, COQ3, MPIG6B, SIGMAR1

Gene set: BRD-A84764193
